Set: CRCGN015_MCF10A.TP53.M_24H:G02
Species: Homo sapiens
Database: Harmonizome dataset Carcinogenome Chemical Perturbation Carcinogenicity Signatures
Description: nifedipine 33.66 um perturbation at 24 h in MCF10A.TP53.M (Carcinogenome)
Set type: small molecule perturbation
Association: gene-small molecule perturbation associations by differential expression of gene following small molecule perturbation
Measurement: gene expression by L1000 assay

Increased expression (26):
- METRN (meteorin, glial cell differentiation regulator)
- SNAP25 (synaptosome associated protein 25)
- ABCB6 (ATP binding cassette subfamily B member 6 (LAN blood group))
- INTS3 (integrator complex subunit 3)
- IDE (insulin degrading enzyme)
- BACE2 (beta-secretase 2)
- TGFBR2 (transforming growth factor beta receptor 2)
- FBXO11 (F-box protein 11)
- FZD1 (frizzled class receptor 1)
- SGCB (sarcoglycan beta)
- PYCR1 (pyrroline-5-carboxylate reductase 1)
- ATP1A3 (ATPase Na+/K+ transporting subunit alpha 3)
- CABYR (calcium binding tyrosine phosphorylation regulated)
- SLC1A4 (solute carrier family 1 member 4)
- PCSK2 (proprotein convertase subtilisin/kexin type 2)
- FOXJ3 (forkhead box J3)
- SNPH (syntaphilin)
- APBB2 (amyloid beta precursor protein binding family B member 2)
- CCL2 (C-C motif chemokine ligand 2)
- ARID5B (AT-rich interaction domain 5B)
- ASNS (asparagine synthetase (glutamine-hydrolyzing))
- CHAC1 (ChaC glutathione specific gamma-glutamylcyclotransferase 1)
- DNAJB4 (DnaJ heat shock protein family (Hsp40) member B4)
- VSNL1 (visinin like 1)
- UBQLN2 (ubiquilin 2)
- RPAIN (RPA interacting protein)

Decreased expression (17):
- DHRS7 (dehydrogenase/reductase 7)
- TNIP1 (TNFAIP3 interacting protein 1)
- HMG20B (high mobility group 20B)
- NPDC1 (neural proliferation, differentiation and control 1)
- CCDC86 (coiled-coil domain containing 86)
- TIMM9 (translocase of inner mitochondrial membrane 9)
- KDM3A (lysine demethylase 3A)
- LYPLA1 (lysophospholipase 1)
- TWF2 (twinfilin actin binding protein 2)
- RALGDS (ral guanine nucleotide dissociation stimulator)
- RPS5 (ribosomal protein S5)
- CYCS (cytochrome c, somatic)
- SIGLEC15 (sialic acid binding Ig like lectin 15)
- AP5M1 (adaptor related protein complex 5 subunit mu 1)
- SPAG7 (sperm associated antigen 7)
- KRT14 (keratin 14)
- TMEM132A (transmembrane protein 132A)
